# Tumor suppressing genes in EKVX

Organism: Homo sapiens
Source: BioGRID ORCS
Library: GECKO v2 (CRISPRn, knockout, Cas9)
Format: Pool, positive selection
Genes scored: 230
Analysis: Log2 Fold Change (L2FC)
Study: Liu L (2022), PMID 36457047

KO of the hit genes results in faster growth in a mouse implantation model suggesting the gene normally acts as a tumor suppressor gene

Hits (229):
ZNF24, NR3C2, CST4, ARHGDIG, CRYBB3, ITGB5, CPTP, SOX3, RNF223, FFAR3, GSK3B, KIAA0040, DMRTC1, CDH11, ASL, ROBO2, LRP1, MTSS2, KLF6, SOAT1, IFT38, NR0B1, GLYR1, M6PR, CIAO3,
C1QL2, TXNDC16, GPN2, RRM2, TFB2M, TRAP1, HNRNPC, PPT1, INPP5E, PTPRC, MOGAT1, TMEM267, SMIM7, TBC1D10C, CDC20, MS4A10, ARB2A, CAV1, SHC1, S100A1, STIM1, DUSP4, FIGLA, LYSMD2, TCOF1,
RFPL4B, ADH7, GSX2, DUSP2, ZNF558, TRIP4, HBA2, TGIF2LY, MFRP, PCARE, OR7A10, COPB2, OR2T1, HOXB13, LTBR, ALOX5AP, KCNK7, MSANTD3, CSE1L, ADNP, SDHAF1, SFMBT1, IFNA1, AAGAB, CCDC186,
MPST, RIDA, GOLGB1, PRPF6, HACL2, KRT72, IPO11, ALS2CL, ADAM15, PIKFYVE, CLYBL, AOPEP, CH25H, CDH2, ADGRE3, HDAC5, MAGEA3, CHST4, TM6SF1, AJAP1, AADAC, ELF5, WDR7, STAP1, CTSC,
CMPK1, CRB3, TYRO3, KLHL24, RPS10-NUDT3, SACS, UQCRH, AP1B1, RANBP1, FOXP4, RFX7, RTEL1, NUDT11, JMJD8, DSTN, SPC25, TTC1, TTC7A, MAZ, ATP13A5, ZSWIM8, PRAMEF13, TNNT2, PPRC1, PDYN,
SERPINA5, PCYOX1, BMP3, RETREG2, C7orf25, NKX6-3, KLK3, AMFR, LRRC74A, C4A, LHCGR, DNAH7, DAP3, NOL7, OR6S1, CHMP3, SLC31A1, WDR76, AMY1B, BTBD10, KLK8, EIF4A1, TIMM21, ASCL5, XRCC4,
ZNF492, CROT, GFRA1, SHMT1, PSMC2, MAGEA2, SH3BP4, SERPINB8, PARD3, CCDC167, OR3A2, TMEM223, TNRC18, XBP1, WARS2, KANSL1L, IER5, DHX40, GDE1, NUP42, ARMCX5-GPRASP2, NUP160, PTGR2, TMEM161A, FABP2,
IL17RD, ZNF784, NDN, RDH12, TM4SF1, DNAI7, GABRG2, ZNF676, BOLA1, ZNF343, BMP1, AICDA, KLF5, ST18, MED18, RARA, PDCL3, MISP, SLC36A2, GSTM5, TMEM121B, MICB, NUDT4, H2AP, GAB1,
PSPH, DENND10, MBTPS1, C11orf16, TRIM37, PTGER1, LRFN1, CCDC7, GPR39, DDIT3, CCDC198, CRHBP, PDX1, NME9, TCERG1L, IFNA10, CCR1, CRIP1, GJA5, STAT6, FOXR1, ASB9, CKB, PUS7, CDIPT,
WARS1, GLRX3, EVA1B, ARAF

Cells: EKVX (Non-Small Cell Lung Adenocarcinoma Cell Line)
Setup: Implantation to Mouse Model, 14 Days
Phenotype: tumorigenicity
